CPC014 MCF7 6H-BRD-K05104363-10.0
Homo sapiens, Enrichr library LINCS L1000 Chem Pert

Set type: genes differentially expressed after treatment with a drug or compound
Resource: https://clue.io/

Up-regulated or higher (2):
- ARID4B (AT-rich interaction domain 4B)
- REX1BD (required for excision 1-B domain containing)

Down-regulated or lower (9):
- AMACR (alpha-methylacyl-CoA racemase)
- ATN1 (atrophin 1)
- BHLHE40 (basic helix-loop-helix family member e40)
- CEP57 (centrosomal protein 57)
- CYP2E1 (cytochrome P450 family 2 subfamily E member 1)
- NOTCH1 (notch receptor 1)
- PPP3R1 (protein phosphatase 3 regulatory subunit B, alpha)
- PRAF2 (PRA1 domain family member 2)
- SPEN (spen family transcriptional repressor)
